Gene list: 3hr phenylbutazone
Species: Rattus norvegicus
Database: Enrichr library TG GATES 2020
Set type: genes differentially expressed in rat or human cells and tissues after a compound
Resource: https://toxico.nibiohn.go.jp/english/

Genes (52):
Tpm3, Zfp697, Ccnd1, Pde4d, Zfp212, Kcnh1, Arrdc3, Leng1, Ppara, Lpp, Rgs16, Tmem178a, Timm44, Klf6, Pds5b, Hbs1l, Ddhd1, Pcnx4, Cxcl1, 1700020N01Rikl, Rhobtb1, Bcl3, Gbgt1, Wnk1, Alas1,
Rnf38, H2AW, Aqp1, Epha2, Nceh1, Pdp2, Dact2, Rnd3, Asphd1, Gpnmb, RT1-CE16, Ptprs, Rhof, Foxp1, Casp4, Ddx31, Rpl39l1, Adgrv1, LOC100912151, Epb41l5, Reep6, Chn1, Arpc4, Resp18, Atp5if1,
Mfap3, LOC102548592
